Organism: Homo sapiens
Source: Enrichr library LINCS L1000 Chem Pert
Set type: genes differentially expressed after treatment with a drug or compound
Resource: https://clue.io/

Up-regulated or higher (123):
GNAI3, HOMER2, ADH5, ANP32A, CD81, PIP4K2C, CREB1, TANK, ERLIN1, ANKRD12, KHSRP, C11ORF48, HSD17B11, HLF, CDH3, FOXC2, NRF1, NPC1, ASB4, CROCC, CPA2, CYP2R1, POLD4, ANKRD17, CNMD,
CCKAR, CCNF, CPD, EZH2, CAPZA2, CASP1, ASRGL1, BNC2, SYNGR3, AASS, KIF2C, CYP4F11, ERGIC3, DNASE1L1, ERG, CCL25, CT62, GYS1, HEBP1, HNF4G, BCR, ADCY2, DDX23, CBLL1, XK,
CFH, PAX4, PCCB, ECD, ARHGAP28, UMPS, SZRD1, GPR22, ALDOB, SMC1A, ATP6V1E1, PKP3, PTK2B, HSPH1, HEMK1, C11orf71, ARHGAP19, ASMTL-AS1, BRCA2, CRBN, ACAP1, MPIG6B, APOE, VWA7, CEP76,
ACTL6B, MAVS, EP300, LAP3, UNC93B1, CLN3, DDX18, APOC4, CEP170, GAS2, TAF1A, UBE2C, COL1A2, UBQLN2, GAA, CYP2W1, DPM2, IGHM, TMEM258, ERAP1, GPR107, GNAS, ACTG1, CD86, CD40,
DLEU2, PPCDC, ANGPT2, TAF1D, ATP1A1, AZGP1P1, CDHR1, HRC, DDX28, CENPN, MEIS3P1, ANGEL2, DICER1, PRCP, ASXL2, LST1, JUN, RAD50, HLTF, LOXL1, PMM2, COL8A2, MAIP1

Down-regulated or lower (121):
AASDHPPT, ABHD6, ACSBG1, ACTB, ADAMTS7, AKR1C1, ALDH7A1, ALDH9A1, ALDOA, AMACR, ANAPC5, AOX1, APMAP, ARHGEF12, ASPN, ATF1, ATP2A3, ATP6V1D, AURKA, B4GALT4, BCAT1, BHLHE40, BRD3OS, BTN3A1, CACNB1,
CACNB2, CALM1, CALU, CAPN3, CAPNS1, CAPRIN1, CASP10, CCDC33, CCL18, CCL5, CD164, CD63, CD80, CES3, CIB2, CLEC1B, CLPP, CNOT4, COG7, COX7A2, COX7B, CROCCP3, CSPG4, CTSE, CTTN,
CYLD, DAG1, DCUN1D4, DDX3X, DHRS2, DLEC1, DUSP3, EHMT1, EID1, ERBB2, ETF1, EYA2, F11R, FBXO11, FERMT2, FLAD1, FMO2, FXYD6, FZD1, GABBR1, GAR1, GFPT1, GINS2, GPR161, GRIN1,
GUF1, HESX1, HLA-DRA, HNRNPH3, HNRNPL, IDH3G, INTS3, IPO9, ITGB5, JMJD6, KEAP1, LBR, LHCGR, LSR, MAB21L1, MAPKAPK2, MRPS16, MYL9, NMRK1, NPR2, NR4A2, NRAS, NRP1, NRXN2, NUP133,
OR7A5, PIN1, PLPP3, PRNP, RAB27A, REEP5, RETREG2, SHC1, SNTB2, SNX6, SOS2, SPAG7, TMCO1, TPI1, TRAPPC6A, TRIM2, ZDHHC6, ZSCAN18, ZSCAN2, ZSCAN5A, ZSWIM1

Gene set: CPC008 PC3 24H-ncgc00167398-02-10.0
